Gene set: Latrepirdine
Species: Homo sapiens
Database: Enrichr library LINCS L1000 Chem Pert Consensus Sigs
Set type: genes differentially expressed after treatment with a drug or compound
Resource: https://maayanlab.cloud/sigcom-lincs/#/Download

Up-regulated or higher (246):
CKB, SLC38A2, SERPING1, KLK10, FBXO21, CEACAM6, SMARCA4, GREB1, CRISP3, DNAJA3, ALOX5, RNF128, TMBIM1, SSBP2, FGFR3, LYPD1, SPP1, MAP7, COL15A1, NDP, SMAD3, KCNJ15, TFF2, TMX4, TWIST1,
MBNL2, AGR2, CDKN1A, EDN3, CD74, FXYD3, PKP2, SLC14A1, GSTM3, KRT23, CARD10, TRIB1, TMEM47, PLPP3, CD200, BHLHE41, AUTS2, AKR1C3, SMAGP, SLC26A3, F2RL1, PON2, HSD17B2, EPS8L1, PTN,
NPTX2, GLDC, VNN1, ALDH1A3, MLPH, PLBD1, INA, TUBB2B, ENC1, RPP38, ADH5, TRIM36, CHRM3, DNM1L, MARCKS, DDX21, SLC4A4, VIM, WNT5A, RAB3B, RAB15, DAPK1, ITM2C, KLK11, ZFP36L1,
SATB2, RPS4Y1, KLF5, MRC2, TNS3, BTBD3, CADM1, PLCE1, MUC5B, WFS1, DPYSL3, OPHN1, EMX2, TSPAN8, HPGD, FAM107A, ITGA6, PLOD2, CRABP1, ADAM10, HLA-DMB, UTP14A, IMPDH2, SQOR, HOMER1,
IER5, TAP1, GPNMB, CHN2, MOXD1, BAALC, CCNG1, CLDN10, BEX3, MLXIP, IGF1R, CHEK2, ACLY, COLEC11, MAGOH, DDB2, PHLDA1, ETHE1, MEIS1, KCNMA1, BAMBI, TCTN2, COL1A1, IFI6, GNAI1,
RAB4A, DLK1, RND3, MBOAT7, EFNB2, CXCL10, ARL14, QPRT, PDLIM1, SPAG16, BCAS1, TNFSF13, STAP2, ZNF589, MANSC1, CNOT4, SPARC, NRN1, PDE8B, KIF14, CFH, HOXB6, IFI27, RBP1, RNMT,
SCML1, ERAP2, DUSP11, AQP1, SNX7, SERPINB6, MYBL2, RAB23, PLAT, NEBL, RIMBP2, GATM, RNASET2, ADGRG2, STK32B, LYPLA1, SDC4, TSPAN13, SLC26A2, GBP2, HOXA10, CCK, PLEKHM1, UGT2A3, PLCB4,
CAP2, ANXA4, DEFB1, FERMT1, ASRGL1, ORC1, SLC38A1, HHEX, CEACAM7, TNFRSF21, DEPTOR, COL4A2, ENPP2, SYBU, PCYOX1, TARBP1, BST2, PSMB8, LGALS4, SORL1, SULT1C2, ELK3, RGL1, LAGE3, KRT20,
FZD5, CRAT, EDEM3, MX1, CTSZ, CA2, PEBP1, FLRT3, SCUBE2, EHF, KRT18, UBE2E3, GALNT12, IQGAP2, CDH2, AK4, SALL1, HOXB5, SERPINE2, CYP3A5, KRT8, CEACAM1, CAV1, DUSP3, NANOG,
ISG15, TFPI, RELN, HOXB2, PNP, HOXA5, PEG3, ADGRE5, COL1A2, KIF5C, DEPP1, SST, CTSE, JMJD6, IVNS1ABP, MSL1, TM4SF4, HEATR1, GPX2, MAST4, PPP3CA

Down-regulated or lower (246):
ABHD11, ACAT1, ADARB1, ADGRF5, ANGPTL2, APLP2, APOC1, ARCN1, ARHGAP29, ARHGEF10, ASPN, ATM, ATP6V0A4, AZGP1, BBOX1, BCAM, C1QTNF3, CACNA2D2, CALB1, CALML5, CAPN1, CASP3, CCDC69, CCDC86, CCL19,
CCL4, CCN1, CD1B, CD1E, CD2, CD27, CD3E, CD44, CD55, CD58, CD6, CD81, CD84, CD8A, CDC25B, CDH3, CDKN2C, CEP57, CFB, CGRRF1, CHI3L2, CHP1, CIAPIN1, CLEC3B, CNR1,
COL10A1, COL11A1, CP, CPM, CR2, CRABP2, CREB1, CRK, CSTA, CTTN, CXCL1, CXCL12, CXCL13, CXCL2, CXCL3, CXCL5, CXCL6, CYC1, CYP1B1, DCK, DEGS1, DENND2D, EFEMP1, EGFL6, EI24,
EXOSC4, EXT1, F13A1, FADD, FAM13B, FDX1, FGB, FMO2, FOLR1, FRY, FRZB, FYB1, GADD45B, GATA3, GIMAP4, GIMAP6, GNG10, GNLY, GPAA1, GPATCH8, GPER1, GPM6B, GRB14, GUCY1A1, GZMA,
HMOX1, HPSE, HSPA1A, HYOU1, ICAM2, ID1, IGFBP2, IGFBP4, IGHMBP2, IKBKE, IKZF1, IL2RB, IL6, IL7R, INHBA, INPP5A, IRF8, IRX5, ITGAE, KCNJ8, KLC2, KLRB1, KRT15, KRT5, KRT6A,
KRT81, KYNU, LCK, LPAR6, LPCAT1, LPL, LPP, LTB, MAGEH1, MAL, MAMLD1, MAP2K1, MAP3K8, MDFIC, METRN, MICAL2, MMP11, MRPL49, MS4A1, MS4A4A, MT1E, MT1F, MT1H, MT1HL1, MT1X,
MTMR2, MYC, NETO2, NID2, NKAPD1, NKG7, NME6, NNMT, NOTCH3, NOX4, NT5DC2, NTS, NXN, OAT, OCA2, OXSR1, P2RX5, PALLD, PAPSS2, PDGFA, PDZD2, PELI2, PFN1, PGGHG, PI3,
PIGB, PLEKHF2, PLS3, PLSCR3, PLXDC1, POSTN, PPFIA1, PRKAR2B, PROM1, PTK2, PTPRD, PTS, RAB2A, RARRES1, RCAN2, RCBTB2, RGS16, RHOBTB3, RNF139, RNH1, RORA, S100A7, S100A8, SAMD4A, SAV1,
SCG5, SCLY, SDHD, SERPINB3, SGMS1, SIK3, SLC16A6, SLC19A2, SLC29A1, SLC33A1, SLC39A6, SLC43A3, SMIM7, SNCA, SOCS3, SRPRA, STT3A, TACSTD2, TAGLN, TCF7, TCFL5, TCTA, THBD, TIMM8B, TKTL1,
TLK2, TLR2, TM7SF2, TMEM131L, TMEM45A, TMSB15A, TNFAIP6, TNFSF10, TPBG, TRAT1, TSPAN12, TSPYL5, TTN, TXNDC9, UBE3B, UCP2, VDAC1, VEGFA, VTCN1, YBX3, ZNF91
